Organism: Homo sapiens
Source: Harmonizome dataset Tahoe Therapeutics Tahoe 100M Perturbation Atlas
Set type: drug perturbation
Association: gene-drug perturbation associations by differential expression of gene following drug perturbation
Measurement: gene expression by RNA-seq

Increased expression (100):
CTNNB1, FGFR2, HSPA5, HYOU1, MYH9, SPTBN1, FNDC3B, ZFAND3, GFPT1, PDIA4, DSCAM, MBNL2, PLEC, CTNND1, FLNB, KDM3A, HSP90AB1, AHNAK, KMT2C, PICALM, SEL1L, TES, PPP1R15A, KDM6A, ACTN4,
ARHGAP32, ATXN1, DDX6, FAT1, ZNF292, SPAG9, HNRNPA2B1, NDRG1, DSPP, ANLN, HSP90B1, ESRP1, OGA, PTPRN2, TMSB4X, ARGLU1, SEC61A1, CTNNA1, AVL9, CLTC, MACF1, RAB6A, FAM13A, MUC17, RBM39,
AGAP1, ARHGEF12, XPO1, PACSIN2, SPTAN1, EXT1, ANXA11, BIRC6, RAB1A, ERRFI1, TNKS, CANX, HNRNPA1, TNFRSF10B, KRT18, PTPN12, HERPUD1, ARFGEF2, GPRC5A, FHIP1A, TAF15, TRIM2, CEMIP, OGT, GARS1,
UBR5, RB1CC1, H1-0, CCNY, ESYT2, PPP6R3, DNAJC3, PUM2, KLHL29, COG5, SUN1, ARCN1, SND1, YWHAZ, LAMB3, ARHGAP12, RAD21, HELZ, NEK6, MEF2A, ARF4, GOLGA4, SEPTIN9, AFDN, TPD52

Decreased expression (100):
CEACAM5 TMSB10 NPSR1 GAPDH FTL GMDS LOC102724023 RPS6 B2M PTMA RPL35A TMC5 IFI27 HSP90AA1 RPS3 EHBP1 S100A6 RPLP1 POTEF TPT1 PPDPF RPL23 IFI6 S100A10 S100A11
ATF7IP2 PKM CDK6 S100P CLDN4 ZFP36L2 RPL28 GPX2 ACTG1 TFF2 S100A9 RPS8 MUC1 RPS19 EIF2S2 PFN1 POF1B PSMA7 ABCC3 PHF14 EMP1 RPL34 RPL37A CST3 RPS10
RPL18 RPS27A AGR2 TNIK RPS12 EIF4G3 LCN2 RPL9 HMGB1 SPDYA CATSPERB RPS21 IFITM1 RPL8 SOX4 EPCAM COXFA4 RPS16 RPS24 HLA-B RPLP2 FOXQ1 EIF1 SERF2 ATP1B1
CHCHD2 INTS6 COX4I1 MT2A TUBB4B CEACAM6 MYL12B SLC38A2 RPL30 RPL7A PERP DSTN IFITM3 RPS29 VDAC1 ROCK2 NQO1 FTH1 CD55 ASTN2 CASK TTYH3 RPL26 KLF5 HLA-A

Set: Rutin (trihydrate)_KATO III
Rutin (trihydrate) perturbation in KATO III cell line (Tahoe Therapeutics)
